CPC017 A549 24H-pkc-412-10.0
Homo sapiens, Enrichr library LINCS L1000 Chem Pert

Set type: genes differentially expressed after treatment with a drug or compound
Resource: https://clue.io/

Up-regulated or higher (30):
- ABI2 (abl interactor 2)
- ABLIM1 (actin binding LIM protein 1)
- ADA (adenosine deaminase)
- AGO2 (argonaute RISC catalytic component 2)
- APOE (apolipoprotein E)
- ARID5B (AT-rich interaction domain 5B)
- ASCL1 (achaete-scute family bHLH transcription factor 1)
- ATXN10 (ataxin 10)
- CACNA1G (calcium voltage-gated channel subunit alpha1 G)
- CAP1 (cyclase associated actin cytoskeleton regulatory protein 1)
- CBLL1 (Cbl proto-oncogene like 1)
- CCDC106 (coiled-coil domain containing 106)
- CCDC85B (coiled-coil domain containing 85B)
- CTAGE11P (CTAGE family member 11, pseudogene)
- CUL4B (cullin 4B)
- DGCR6L (DiGeorge syndrome critical region gene 6 like)
- DNM1 (dynamin 1)
- DTL (denticleless E3 ubiquitin protein ligase adapter)
- EIF3A (eukaryotic translation initiation factor 3 subunit A)
- EML3 (EMAP like 3)
- FHL1 (four and a half LIM domains 1)
- GTF2H2B (general transcription factor IIH subunit 2B (pseudogene))
- HEATR1 (HEAT repeat containing 1)
- PKP3 (plakophilin 3)
- PPP1R15A (protein phosphatase 1 regulatory subunit 15A)
- PPP2R5D (protein phosphatase 2 regulatory subunit B'delta)
- SHTN1 (shootin 1)
- SYK (spleen associated tyrosine kinase)
- TBC1D31 (TBC1 domain family member 31)
- WWC2 (WW and C2 domain containing 2)

Down-regulated or lower (85):
- KIFBP (kinesin family binding protein)
- EED (embryonic ectoderm development)
- CHD7 (chromodomain helicase DNA binding protein 7)
- CES3 (carboxylesterase 3)
- ASTN1 (astrotactin 1)
- MICALL1 (MICAL like 1)
- GINS3 (GINS complex subunit 3)
- MAPK13 (mitogen-activated protein kinase 13)
- IL1B (interleukin 1 beta)
- ACTB (actin beta)
- KXD1 (KxDL motif containing 1)
- GABRG2 (gamma-aminobutyric acid type A receptor subunit gamma2)
- ASB1 (ankyrin repeat and SOCS box containing 1)
- ASAP3 (ArfGAP with SH3 domain, ankyrin repeat and PH domain 3)
- CHST3 (carbohydrate sulfotransferase 3)
- BTN3A1 (butyrophilin subfamily 3 member A1)
- ATP6V1D (ATPase H+ transporting V1 subunit D)
- SINHCAF (SIN3-HDAC complex associated factor)
- RFX5 (regulatory factor X5)
- CD86 (CD86 molecule)
- DSCC1 (DNA replication and sister chromatid cohesion 1)
- OXCT1 (3-oxoacid CoA-transferase 1)
- ASB8 (ankyrin repeat and SOCS box containing 8)
- DNAJC9 (DnaJ heat shock protein family (Hsp40) member C9)
- NALF2 (NALCN channel auxiliary factor 2)
- EHMT1 (euchromatic histone lysine methyltransferase 1)
- AGGF1 (angiogenic factor with G-patch and FHA domains 1)
- ALOX12 (arachidonate 12-lipoxygenase, 12S type)
- FLJ42627 (uncharacterized LOC645644)
- GFI1B (growth factor independent 1B transcriptional repressor)
- AURKA (aurora kinase A)
- ARHGAP26 (Rho GTPase activating protein 26)
- PVRIG (PVR related immunoglobulin domain containing)
- COL5A1 (collagen type V alpha 1 chain)
- DAXX (death domain associated protein)
- CDK2 (cyclin dependent kinase 2)
- TSPAN4 (tetraspanin 4)
- STAT5B (signal transducer and activator of transcription 5B)
- PPP2R5D (protein phosphatase 2 regulatory subunit B'delta)
- BSPRY (B-box and SPRY domain containing)
- GMIP (GEM interacting protein)
- PLEKHH3 (pleckstrin homology, MyTH4 and FERM domain containing H3)
- NUP93 (nucleoporin 93)
- CRYAB (crystallin alpha B)
- AQP5 (aquaporin 5)
- DUSP3 (dual specificity phosphatase 3)
- SATB1 (SATB homeobox 1)
- CDC16 (cell division cycle 16)
- NRXN2 (neurexin 2)
- ANKHD1 (ankyrin repeat and KH domain containing 1)
- GM2A (ganglioside GM2 activator)
- ARHGAP15 (Rho GTPase activating protein 15)
- MSH6 (mutS homolog 6)
- EIF3H (eukaryotic translation initiation factor 3 subunit H)
- DEGS1 (delta 4-desaturase, sphingolipid 1)
- DLGAP5 (DLG associated protein 5)
- H2AC8 (H2A clustered histone 8)
- BATF (basic leucine zipper ATF-like transcription factor)
- ADCY1 (adenylate cyclase 1)
- DOT1L (DOT1 like histone lysine methyltransferase)
- FGF18 (fibroblast growth factor 18)
- RFC2 (replication factor C subunit 2)
- ELF5 (E74 like ETS transcription factor 5)
- CDH18 (cadherin 18)
- ADAM5 (ADAM metallopeptidase domain 5 (pseudogene))
- PPWD1 (peptidylprolyl isomerase domain and WD repeat containing 1)
- ALX3 (ALX homeobox 3)
- CDC6 (cell division cycle 6)
- IGHM (immunoglobulin heavy constant mu)
- FOLH1 (folate hydrolase 1)
- GPX7 (glutathione peroxidase 7)
- GUCY1A2 (guanylate cyclase 1 soluble subunit alpha 2)
- ABLIM1 (actin binding LIM protein 1)
- HCG4 (HLA complex group 4)
- FGFR2 (fibroblast growth factor receptor 2)
- GNPDA1 (glucosamine-6-phosphate deaminase 1)
- TOR1A (torsin family 1 member A)
- CCL5 (C-C motif chemokine ligand 5)
- EIF4EBP1 (eukaryotic translation initiation factor 4E binding protein 1)
- CPNE6 (copine 6)
- ARRB2 (arrestin beta 2)
- C2CD2 (C2 calcium dependent domain containing 2)
- DHRS11 (dehydrogenase/reductase 11)
- EIF1 (eukaryotic translation initiation factor 1)
- ANKRD36BP2 (ankyrin repeat domain 36B pseudogene 2)
